Set: vincristine_NCI-H1573
Species: Homo sapiens
Database: Harmonizome dataset Tahoe Therapeutics Tahoe 100M Perturbation Atlas
Description: vincristine perturbation in NCI-H1573 cell line (Tahoe Therapeutics)
Set type: drug perturbation
Association: gene-drug perturbation associations by differential expression of gene following drug perturbation
Measurement: gene expression by RNA-seq

Increased expression (100):
EGFR, HSP90AA1, MT2A, LDHA, GAPDH, KRT18, TMSB10, ERRFI1, MYOF, PDLIM5, SRGAP1, NHS, HSPA8, SCEL, SEC61G, HERC4, KRT7, ETS1, KCNMA1, SRRM2, MSN, HDLBP, CXCL8, THSD4, SHANK2,
ANXA3, AKAP12, RPL3, INTS6, MAGEA4, BCAR3, DYNC1H1, RPS4X, TPM3, SMYD3, CXCL1, ACTN1, CMIP, PLEC, DNAJC5, CTBP2, CSNK1E, ATP11A, HIVEP2, YBX3, PHLDA1, TPM4, PABPC1, CRIM1, RPL8,
NABP1, HSP90AB1, APLP2, SLTM, RPLP1, DDX5, HNRNPA2B1, NTSR1, HSPD1, MYH9, HNRNPA1, HYOU1, CUL4A, TPI1, RBBP6, SERBP1, MBNL1, CAPZA2, PTK2, LRP12, ITGA6, FOSL1, SAMD4A, MAP4K4, HSP90B1,
RPL7, CANX, SLC38A2, IMMP2L, RPL19, MCL1, ABL2, EZR, EIF5B, LDHB, TTC3, RPL12, CD163L1, DIAPH1, IFI6, CD99, PFN1, CLMB, ADAR, MACF1, NEDD4L, SON, PNN, EIF4G1, ITGA2

Decreased expression (100):
ERO1A LRP1B CEACAM6 NAMPT NDRG1 PDE4D RPS27A GSK3B OSMR ZMYND8 TPT1 ACTG1 PTGS2 H1-0 RAB27B FTL ATP2B1 LAMC2 FNDC3B PHLDB2 UBE2D3 SOD2 CYP24A1 UBC RPS24
TXNRD1 RICTOR LMO7 RPL35A BIRC6 LOC102724023 FHIP1A HSPA5 ZMYM2 RAB1A PGK1 PTPRM ASH1L ARHGAP32 RAPGEF2 KDM2A RPL38 RBPJ CAP1 ASPH PKM SLC38A1 RPL31 KPNB1 RPS6KA3
CEACAM5 SCD SEC31A PPP2R2A CAMTA1 CDK13 PTPN12 DENND4A ANKRD12 LRBA MGAT4C CAV1 RAB6A GPC6 ATP1B1 FGD6 PTPRJ NF1 RYBP PPFIA1 SEMA4B GPC5 IQGAP1 UVRAG BRWD3
CYSTM1 ELL2 NGLY1 NPEPPS CTNNA1 RPL26 SLC16A3 EP300 KDM3A USP34 CTNND1 TBC1D8 YEATS2 KCMF1 JAK1 CD55 HOOK2 FBXO34 ANKRD10 GCLC TRIO CAVIN1 BRWD1 STAT1 KCNK1
